Organism: Homo sapiens
Source: Harmonizome dataset CMAP Signatures of Differentially Expressed Genes for Small Molecules
Set type: small molecule perturbation
Association: gene-small molecule associations by differential expression of gene following small molecule perturbation
Measurement: gene expression by microarray

Increased expression (97):
SCN10A, QTMAN, DDIT3, KIZ, VIPR1, ETV5, EPOR, EGR1, RGS2, LAMA4, DDIT4, SLCO4C1, PPP1R1A, TNRC6B, ZZEF1, FAM149A, ATP8A1, LIMCH1, PCDH9, FNDC3A, CYP1B1, ZNF350, MDM2, MAFB, SLC7A11,
SLC16A4, ALDH6A1, CACYBP, TCIM, DHRS2, TOM1, HROB, CGA, CDKN1A, HSPA1L, TPP1, TCHH, APLP1, TPMT, USP27X, HSPA6, TMT1A, CSNK1G1, SPRY2, DNAJB1, DUSP1, CALD1, TMPRSS4, RBM12B-AS1, CYLC1,
DNAJB9, GEM, RARA, C1orf54, JUN, ZCCHC14, WDR59, TRIM21, GOSR2, PRKG2, MAP4K5, ATP6AP2, ATF3, FOS, CENPC, CD8A, HERPUD1, ANXA2P3, MRPS18C, CRIP1, WDFY3, TSPYL2, IRAK3, GMIP, KLHL24,
CNKSR1, ADM, PLEKHA6, EPHB6, ALOX15, H2BC15, ITGAL, IER5, CHAC1, SIPA1, SAPCD1, FLT4, CYP1A1, MTCL2, RAB3IL1, EPM2A, IGF2BP3, CYP39A1, LAMP1, GADD45A, DPYSL4, VDAC3

Decreased expression (98):
ACVR2B, ADCY6, ANKRD10, ARHGEF17, ARL15, ATAD3A, BCL9, CCNE2, CD302, CISH, CLDN9, COCH, CWF19L1, DDX54, DDX6, DNA2, DNAL4, DNALI1, DOLPP1, EVPL, FA2H, FAM30A, FASTKD5, GAB2, GAS6,
GATA4, GOLGA8B, GSTT1, GTPBP3, HLA-J, IREB2, ITPRID2, KIAA0894, KLHL2, LARS1, LHX6, LOC257152, LZTR1, MANSC1, MAP3K1, MICAL3, MSANTD2, NAT9, NES, NFE2L3, NPY1R, OPA3, PALM, PARD6A, PARD6B,
PCDHB3, PDZK1, PIM2, PMP22, POLR3F, POTEKP, PPP4R3B, PRPF38B, PRRG2, PTTG3P, PUS7L, RASSF1, RHBG, RHPN1-AS1, RNPEPL1, ROBO1, RPAP1, SCN1B, SECISBP2, SEMA4A, SIRT2, SLC27A6, SOBP, SP1, SPIDR,
SREK1IP1, SS18L1, STK25, SUPT3H, SUV39H2, SYNJ2BP, TAF13, TAGLN, TBC1D17, TESK2, TRAPPC14, TRMU, UNC119, WDR4, ZNF250, ZNF254, ZNF33B, ZNF552, ZNF562, ZNF692, ZNF74, ZNF813, ZW10

Set: carbamazepine-835
